Screen: Regulators of autophagy in an ATG7 KO background in K-562, Mutation: ATG7 (ETG10533) KO
Species: Homo sapiens
Database: BioGRID ORCS
Description: Authors performed screen in an ATG7 KO background in which LC3 lipidation is inhibited.|Using a  tf-NBR1 reporter in which fluorescent ratios can be used to indicate functional autophagy the authors screened for genes whose KO resulted in enhanced defective autophagy of  tf-NBR1 (positive beta score)  in an ATG7KO background and screened for genes whose KO resulted in suppressed defective autophagy of  tf-NBR1 (negative beta score) in an ATG7KO background
Cells: K-562 (Chronic Myeloid Leukemia Cell Line)
Setup: Timecourse, 12 Days, Mutation: ATG7 (ETG10533) KO
Phenotype: protein/peptide accumulation
Library: Brunello (human) (CRISPRn, knockout, Cas9)
Format: Pool, phenotype screen
Genes scored: 19113
Analysis: MaGeCK
Hit criterion: Score.1 (Beta Score) > 0.5 OR Score.1 (Beta Score) < -0.5
Study: Ohnstad AE (2020), PMID 33226137

Hits (216):
NBR1, TAX1BP1, PIK3C3, RAB7A, ATG101, GDI2, VPS16, ATG14, ATG9A, RB1CC1, ARPC4, TRAPPC5, VPS18, VPS29, PIK3R4, BECN1, VPS39, WDR45, TRAPPC1, VPS41, SRF, NRBF2, SUPT4H1, SHOC2, WIPI2,
EI24, ACTR2, ATG2A, CCZ1B, SYS1, ARPC3, RMC1, ARPC2, TRAPPC4, TRAPPC2L, COMMD3, RAB1A, VPS35L, VPS33A, TNPO1, KAT8, RLF, ALS2, GGPS1, VAPA, RALGAPB, TBK1, CBFB, ATP6V1B2, COMMD3-BMI1,
TMEM41B, TRAPPC11, ACP1, RUNX1, ATP6V1D, CAPZB, ATG13, PGGT1B, GADD45A, MRTFA, EP300, CCDC93, DOCK2, CCDC22, RIC8A, SMARCA5, COMMD2, VMP1, RABGGTA, CCZ1, IARS2, CDK9, CBX3, PCYT1A, PLK1,
UBE3D, ELOB, XPO6, PDCL, EFTUD2, MED23, PFN1, FBXO28, LPAR5, TMED10, MIX23, CDC50A, WASHC4, RHOG, PARD6B, NSMAF, MAP2K3, LETM1, CHMP2A, TRIM28, KMT2B, CSDE1, PRKCI, PEX5, NBPF15,
RPS5, RUVBL2, RPLP0, AGPS, STK11, POP7, PHB1, CPOX, GTF3A, POLR1F, EXOSC2, RPL18, ARID1A, RPL39, PEX6, ATP5F1B, GAPDH, CAD, ATIC, GMPS, MED12, ATP1B3, OPA1, MRPL4, EIF2B3,
MRPL33, NOL6, ACSL3, RPL31, PTPMT1, BCR, ABCF1, FAU, DNLZ, MRPS2, DDX55, UHRF1, PGD, RTCB, FIBCD1, NIP7, RPL23A, MARS1, TAFAZZIN, SEC16A, SRP14, GARS1, UTP15, LZTR1, TTI1,
SMARCA4, XRCC6, UTP6, NF1, MRPL17, IMPDH2, RPL37A, MTG2, CDK6, MTHFD1, CEBPZ, AARS1, URB2, RPP21, ETF1, CARS1, TRIR, SCD, TAF1B, RPS8, NFS1, DNM1L, EIF2B2, RARS1, PELP1,
PPP4C, PCYT2, METTL17, RPP30, PPAN, DDX10, CAP1, EIF6, KCTD10, VARS2, PEDS1, NOL10, RPTOR, TRMT112, TRIAP1, PFAS, RCL1, ROMO1, TFDP1, SLC16A1, ATP5F1A, SPRED2, POLRMT, EIF5, XPO1,
HSD17B12, HSPA9, GRPEL1, RACK1, MARS2, LONP1, RFK, TUFM, DDX21, RRP12, IARS1, ADSL, GCLC, FECH, UROS, UROD
